# HOXA11 SIRNA BT549 HUMAN GSE79586 RNASEQ DOWN

Organism: Homo sapiens
Source: ChEA3 benchmark signatures
Content: genes that go down after a single transcription factor is knocked out, knocked down or overexpressed (GEO study)

Genes (342):
AARS1, ABL1, ABL2, ACACA, ACADM, ACLY, ACSL4, ACTN4, AFF4, AGO2, AKAP11, AKT3, ALCAM, ALDH3A2, ALDH7A1, ANXA5, AP2B1, ARCN1, ARF1, ARF3, ARHGEF10, ARID1A, ARID1B, ARL6IP1, ARPP19,
ASPM, ASXL1, ATF7IP, ATN1, ATP1A1, B4GALT1, BASP1, BLTP2, BMPR2, BPNT2, CALU, CAMK2D, CAMSAP2, CANX, CASC3, CAVIN1, CBX5, CBX6, CCDC117, CCDC25, CCDC50, CCDC6, CD109, CD24, CDC42BPA,
CDKN2C, CENPF, CEP85, CHD3, CHML, CIC, CLIC4, CLMP, CLTC, CNN3, COL12A1, COL3A1, COL5A2, COPA, COPG1, COXFA4, CSNK1A1, CTBP2, CTDSP2, CTPS1, CTSL, CYB5R3, DBN1, DDB1, DDOST,
DDX17, DERL1, DFFA, DHCR24, DHCR7, DIAPH1, DOCK5, DPYD, DPYSL2, DSG2, DST, DSTN, DYNC1H1, EIF4EBP1, EIF4G1, ENSA, EPAS1, EPRS1, ERBIN, ERGIC3, ESYT2, ETV5, EXTL3, FADS1, FADS2,
FAM91A1, FAT1, FBXO7, FDFT1, FDPS, FGFR1, FLNA, FN1, FOXM1, FOXRED2, FSTL1, FTL, FUS, FXYD5, GANAB, GBF1, GCLM, GDI1, GINS1, GNAS, GNB4, GNG12, GNS, GSK3B, HCFC1,
HDGF, HDLBP, HECTD1, HEG1, HEXB, HIPK1, HMCN1, HMGA1, HMGB1, HMGCR, HMGCS1, HMGN2, HMGXB3, HMOX1, HNRNPA0, HNRNPC, HNRNPH1, HNRNPK, HS2ST1, HSP90AA1, HUWE1, HYOU1, IARS1, IDI1, IGFN1,
IL13RA1, INSIG1, IPO5, IPO9, IQGAP1, IRF2BP2, KAT6A, KCNMA1, KDELR2, KMT2A, KTN1, LAMP2, LAPTM4B, LASP1, LOX, LRRC58, LUZP1, MACF1, MAGED1, MAP1B, MAP4, MAP7D1, MAPRE1, MARCKS, MARCKSL1,
MAT2A, MAZ, MCM3, MCM4, MDN1, MET, MICALL1, MKI67, MLEC, MLLT1, MMP14, MOB1A, MRPL37, MSN, MT-ATP6, MT-ATP8, MT-CO1, MT-CO2, MT-CO3, MT-CYB, MT-ND1, MT-ND2, MT-ND3, MT-ND4, MT-ND4L,
MT-ND5, MT-ND6, MTATP6P1, MTCL2, MTPN, MTRNR2L12, MTRNR2L8, MYBL1, MYBL2, MYH10, MYO10, MYO1B, MYOF, NAA50, NAV1, NF1, NFIC, NHSL3, NIBAN1, NOLC1, NOMO2, NOTCH2, NPLOC4, NQO1, NR2F2,
NRDC, NSD2, NSD3, NT5DC2, NUCKS1, NUMA1, NUP188, OGFRL1, OSMR, P3H2, P4HB, PANK3, PDLIM5, PEBP1, PEG10, PGD, PIP5K1A, PLBD2, PLEC, PLS3, PPP1R18, PPP2R2A, PRDX1, PRKCA, PRKDC,
PRRC2A, PRRC2C, PRUNE2, PSAT1, PSMD11, PSMD2, PTBP3, PTK7, PTMS, PTP4A2, PTPRF, PYGL, RALGAPB, RBBP4, RBFOX2, RBMX, RFX5, RHOA, RNF145, ROBO1, SACS, SAMD4B, SELENON, SERPINE2, SETD5,
SFRP1, SH3GL1, SLC22A5, SLC25A37, SLC25A5, SLC35A4, SLC39A1, SLC39A14, SLC4A7, SLC5A3, SMARCA1, SMARCC1, SMG1, SMU1, SNX12, SNX6, SOAT2, SPAG9, SPART, SPON2, SPTBN1, SQLE, SQSTM1, SRRM2, SSR2,
STT3A, SUSD5, SYNE2, TACC1, TAPBP, TATDN2, TCEA1P2, TCOF1, TEAD1, TFRC, TM2D2, TM4SF1, TMBIM6, TMEM123, TMEM43, TMPO, TNPO1, TOMM5, TOP2A, TPR, TRAM2, TRPS1, TTC3, TUBA1A, TUBB2A,
TUBG1, TXNDC5, UAP1, UBAP2L, UBE2H, UBR4, UQCRC1, UTRN, VCL, VGLL3, VHL, VOPP1, WASF2, WNK1, XPO7, XPOT, YAP1
